Organism: Homo sapiens
Source: Enrichr library L1000 Kinase and GPCR Perturbations
Set type: genes differentially expressed after knockdown, knockout, mutation or overexpression of the named gene
Resource: https://clue.io/

Up-regulated or higher (300):
EXOSC1, IGH, PSG6, ARFGEF2, KDM6B, HTR2A, DYM, FLJ42627, GLRA2, PCDH11X, MYCNOS, DNAJC15, LENEP, GJA3, DLGAP2, KCNS1, MSI1, SCG5, SIRT1, PCNX2, RNF17, LCMT1, CZIB, EMX1, NUP54,
HDC, DYRK1B, FLRT1, SECISBP2, CRX, PLSCR2, DCAKD, AIM2, MYO1C, MID2, CC2D1A, HTR7, GRIK1, MILR1, TASL, RPL37A, PKD2L1, WSCD1, CEP41, KCNG1, LYZL6, C5, WIZ, HRH2, LOC100288594,
SMR3B, SLC1A6, KIAA1654, ZCCHC4, SCN8A, MBD1, APOBR, PPARD, FGF8, CDH7, GDAP2, PCDHB3, C9ORF38, HOXD1, OSM, DLK2, TNNT2, RBM8A, HCRTR1, RXFP3, DBF4B, NLGN3, PCDH1, TFG, F2RL2,
SYT12, RECK, LOC257152, ZNF816, MASP1, CCR7, HACL2, PHAF1, SNRK, LHFPL2, NRIP2, PCDHB13, FKRP, NGB, PDE7B, TACR1, RBM17, DLGAP4, RS1, TRBV10-2, CROCCP3, IL5RA, OR2H2, MAPK4, ENTREP2,
SHANK1, SNX29, RRP9, DGCR5, PCDHGC3, TREX2, IQCK, CNIH3, PLCB3, RFX2, PDX1, DSPP, TLE4, SLC4A10, CDH4, LRRTM4, DOP1B, DLGAP1, CDKN2B, AXIN1, PLAC4, CDKN1A, RPS20, IFNAR1, SOX18,
CYP2A7P1, FGD2, GRID2, SLC9A2, LRRTM2, MMP26, TBX5, TRMT61A, NCR2, TMEM120B, KCTD17, GPR107, PTPN21, IBTK, MAP2K2, BMP10, LINC01587, POU3F4, HS3ST1, LOC100093698, ASMT, PRKAG2, PXN, GPR45, ZNF355P,
OCLM, LSM7, IDUA, PPP6R2, PMFBP1, IFNA6, SLC5A7, SSX7, FAABTP, CYP2D6, TSSK2, GPR88, LOC100507164, POFUT2, CTLA4, DRICH1, SNAPC3, GABRA2, ZFTRAF1, CDHR5, ETV1, RAB23, CADM4, ZBTB7A, FRY,
NDNF, PPIEL, EGFR, SCAND2P, AFAP1, RNLS, RABL6, AICDA, KIR3DX1, ARHGAP24, KIF25-AS1, MARK4, TNKS, RPL3, PRPF40A, STAM2, WFDC8, SLC6A3, ARL14, LOC100507009, BTBD7, TAS2R10, SETBP1, PRDM10, SEC63,
LOC145678, RBBP6, SNIP1, CRHBP, OTOF, SMG6, DUSP21, CTSG, NHLH1, RAB3GAP1, LRRC3, ACOXL, TTC21B, HES2, SHOX2, PLXNB2, ERC2-IT1, GBX1, EMC2, FBXW4, TARS2, HTR1E, DELEC1, THAP3, FHOD3,
EIF3E, SPATA7, EIF4A2, JPH3, RALYL, CSNK1G1, KRT33B, MLL4, LOC100130741, RPL19, PANK4, IGF2-AS, HTR4, EFR3B, PCDHGA8, GSC2, KIAA1614, OPRK1, ABL1, ZNF143, RPL13A, ZNF669, ADAMTS20, RREB1, SDF4,
ZNF692, CLDN8, GEMIN7, JAG1, THPO, MAPK13, ACKR4, DAG1, CTAGE1, BRCC3, PCDHGA3, SLC6A11, TCFL5, DNAH3, PQBP1, ZNF235, MYO5A, NBR2, LRRC40, SALL2, MTNR1A, FSCN2, RFX1, MMP27, CES1,
SAP30BP, GNG7, MIP, METTL8, GRIN2B, PSMB1, IL36G, ZNF132, STAP2, PRDM16, GLRB, CACFD1, TM2D1, ZNF701, ROBO4, SFRP5, ADAM12, OR2F2, ANKRD53, ADRB1, PRDM9, CRYBB2, PPARGC1A, SATB1, FAM66D

Down-regulated or lower (300):
AIMP1, SQSTM1, OR10J1, PAPOLA, TMX1, ATP2C2, TRPV5, MRPS14, ZNF550, CASQ1, CDC25A, HCG4, PSMD7, STAU2, RHOV, BMPR1B, HESX1, COQ8A, LOC155060, DOT1L, KAT5, CCDC59, FOXB1, CSTF1, ALKBH4,
ILKAP, PHGDH, MRPS18B, PMF1, CDKL5, CTCF, CRNN, RGS10, SUZ12, SLC16A7, CREBZF, TRIM27, DOLK, PHF8, ADAM11, CIAPIN1, ZNF208, MAPK8, PSME3IP1, MTMR12, POLR2C, KIAA0485, HOXB7, IKBKG, PES1,
ADGRG3, UTP14A, CPA2, COX8A, GZMB, CLASRP, NUP50, GCFC2, HACD1, TP53BP1, CD163, MPP2, SACK1E, RCE1, RELA, GSTM4, DBNDD1, NT5M, MYL4, PTER, FSCN1, MOS, GOT2, SAA3P, H2AX,
RPS10, CCNE2, TM2D3, TTC22, CENPO, PRDM13, SLC25A38, MGAT4A, CCNB1, GP2, SNCB, NKX6-1, CPT1A, RHPN1-AS1, POT1, RHBDF2, GYS1, SLC39A1, EMC9, ILRUN, RBM38, HSPA14, ZC3HAV1, MDM4, HIF1AN,
RPS23, TMEM109, DCAF15, GOT1, LILRB3, MAN1A2, SPTA1, MAP6D1, PSMB8, CABP5, MNX1, GSTM1, HBB, ERBB2, EPB41L2, RRM2, SAR1A, RXRB, ABCD4, IDS, IDE, MARK2, FAM3A, CDR2, GORASP1,
GUSBP11, KCNK13, SIDT2, CCNP, MKLN1, ARL6IP4, GRK2, CENPA, SLC49A3, KRT36, C11orf68, CLK3, BRS3, AIFM1, AKAP7, PITX1, DIMT1, GCC1, INSL4, C14orf93, TUBA1B, IFT20, SLC19A3, BCKDHB, SLC5A4,
PGRMC1, IFITM3, H4C5, KIF18A, DALRD3, ZCCHC8, GSTM2, MBD2, PPIA, ENTREP1, TP63, OSGIN2, FABP7, ASCL2, TSPAN4, TNPO3, ZNF460, HMCES, AASS, STK25, GPSM3, TIGD6, ALOX15, PYGO1, TRABD,
POLM, PTPRJ, GTF2F1, ARPC4, DDX28, IFT70A, GARS1, ATP5MG, ICAM5, SETD4, LOC100506469, RO60, MNAT1, CCSER2, RWDD2B, DAZAP2, INTS5, KRTAP1-3, PARP1, GET1, FAM110D, EPB42, IGLV6-57, ALAS2, USP2,
EIF4E2, SMG7, CD28, DHFR, ALDOC, IMPDH1, CASP7, SRSF2, KAZALD1, MATCAP2, RBL2, USP14, PCDHGA1, DCAF11, SRP19, PRAMEF11, HSD17B11, DPH2, JAKMIP2, NUP88, CRHR2, USP27X, COQ3, PMM2, PSME3,
RNF10, CCND3, KAT8, MRPL49, DNAJC6, IFNA8, ATXN7L1, SHOC2, DGKE, TMEM187, KDELR2, TSSK1B, CEP70, PER2, LSM12, PATZ1, FABP2, SLC26A6, CALM1, FAM76A, PDSS1, SLITRK5, MPZL1, SS18L2, LIMD1,
RFC2, JADE2, FAF2, COX6A2, CKS1B, TWNK, TRPM2, TMPRSS3, ST6GALNAC2, CNOT3, PARP16, PLEKHS1, TLR3, SH3TC1, CXCL2, CYTH4, TTC27, TNFRSF25, CSK, SPACA9, TATDN2, B3GAT3, SLC2A8, RRS1, RPP30,
WWOX, C6orf47, PRPF18, OGFR, FEM1B, RRP15, RHD, MRPS28, OGT, ERCC5, PMS2P3, JPH2, CBR1, PSD4, APPL1, BMP3, PDCD2, MSL3, MYH8, SLC35F2, FAM174B, INS, PIWIL2, FLOT2, DHX8

Gene list: MKNK2 knockdown 96h A375
